# CRCGN016_MCF10A.WT.HP_24H:I16

Organism: Homo sapiens
Source: Harmonizome dataset Carcinogenome Chemical Perturbation Carcinogenicity Signatures
Set type: small molecule perturbation
Association: gene-small molecule perturbation associations by differential expression of gene following small molecule perturbation
Measurement: gene expression by L1000 assay

ditiocarb-sodium-trihydrate 99.3 um perturbation at 24 h in MCF10A.WT.HP (Carcinogenome)

Increased expression (7):
COMP, GARRE1, COPZ1, PSMD5, MSRA, ASCC1, ABCC5

Decreased expression (14):
- STUB1 (STIP1 homology and U-box containing protein 1)
- IARS2 (isoleucyl-tRNA synthetase 2, mitochondrial)
- TUBB6 (tubulin beta 6 class V)
- EIF5 (eukaryotic translation initiation factor 5)
- SLC7A5 (solute carrier family 7 member 5)
- FTSJ3 (FtsJ RNA 2'-O-methyltransferase 3)
- MAP4K3 (mitogen-activated protein kinase kinase kinase kinase 3)
- BCAS3 (BCAS3 microtubule associated cell migration factor)
- WDR26 (WD repeat domain 26)
- VTI1B (vesicle transport through interaction with t-SNAREs 1B)
- ANXA2 (annexin A2)
- AIDA (axin interactor, dorsalization associated)
- LEP (leptin)
- GUK1 (guanylate kinase 1)
